# 6hr desmopressin acetate

Organism: Rattus norvegicus
Source: Enrichr library TG GATES 2020
Set type: genes differentially expressed in rat or human cells and tissues after a compound
Resource: https://toxico.nibiohn.go.jp/english/

Genes (96):
Anxa3 Sorbs3 Slc10a2 Slc7a5 Fbxo46 Tuba4a Tiparp Emcn Fmo3 Parp14 Ssx2ip Cars1 Slc1a4 Gjd3 Ccl6 Pprc1 Dedd Mmd2 Csrnp1 St3gal1 Hmox1 Lilra5 Azin1 Bag4 Shank2
Zfp574 Sqstm1 Hdc Klf10 Map2k6 Clec4a2 Lrrn3 Fabp5 Hyls1 Gpd2 Etfbkmt Flvcr2 Gpc3 Pdp2 Slc25a25 Klhl42 Nnmt Crot Arrdc4 Abcb1a P2ry12 Itga7 Lig4 Tmem198b Dnmt3b
Me1 Rcan1 Hnf4a Rrp12 Cib2 Fer1l5 Nqo1 Gclc Slc6a17 Pfkfb1 Rdx Ube2n Fgl2 Bcl6b Ccdc86 Zfp764l1 Plaat1 Stat3 Coq10b Got1 Rgs16 Lrp3 Pggt1b Lrguk Tstd3
Pira2 Cyp26b1 Hsd3b7 Egr1 Hacl1 Stt3a Elovl6 Spink1 Gys2 Krt10 Rnf138 Hyou1 Tnfaip8l1 Gzma Nectin2 Bbs1 Mertk Pik3r3 Slc28a2 Igf2bp3 Arrdc3
